Gene list: CPC019 VCAP 24H-BRD-K28120860-10.0
Species: Homo sapiens
Database: Enrichr library LINCS L1000 Chem Pert
Set type: genes differentially expressed after treatment with a drug or compound
Resource: https://clue.io/

Up-regulated or higher (57):
CHRNG, PAK4, SYNGR3, PNLIPRP2, ADGRV1, GRID2, RRP8, NPBWR2, ADH5, CCNA2, CDKN2D, ANKRD12, EPOR, ST3GAL6, ERLIN1, NR1H2, ARID5A, RBM15B, CDHR1, FOXO4, CD1E, CLN3, NAV2, ITGB3, C2CD5,
MAIP1, ALDH3A1, GUSBP11, GYS1, INVS, CREB1, PTK2B, SPINK2, CASKIN2, HSD17B11, SNCA, WIPI1, COL8A2, DDR2, CEP97, DPF2, ZNF148, NR2F6, PMP22, ARID1A, JUN, ASRGL1, RNF34, PMPCA, ADCY9,
MNAT1, AKT1, HEMK1, GATA3, ASAP3, EPS8, DNAH9

Down-regulated or lower (25):
CBFA2T2 EP400 NAXD BAD ARHGAP28 FKBP4 DSG2 ARL1 ADGRE3 CA12 TLR5 DNAJC9 CADM4 FSD1 NOTCH1 KLHL35 IDH3B EED HNRNPH2 BATF CDK2AP1 CTNNA1 CDC16 CHRNA4 CCL8
